BC-61-ZY95_0.1uM
Homo sapiens, Harmonizome dataset NIBR DRUG-seq U2OS MoA Box Gene Expression Profiles

Dose=0.1uM (Novartis)

Set type: drug perturbation
Association: gene-drug perturbation associations by differential expression of gene following drug perturbation
Measurement: gene expression by RNA-seq

Increased expression (18):
RPS27, TIMP1, HMGA1, TGM2, FSCN1, TUBB4B, COX8A, OPTN, SHANK1, TNNI3, CAVIN1, SMPD3, PMEPA1, BLVRB, EIF3G, ECI1, EIF5AL1, CDC20

Decreased expression (1):
DPH7
